Cell-essential genes in NCI-H1299
Homo sapiens, BioGRID ORCS

To identify gene hits at an FDR < 0.05, ORCS estimated FDRs for the CERES Avana dataset using customized gold-standard positive and negative sets of genes. The custom positive set included genes essential in at least 90% of cell lines in both the CERES Avana dataset (PMID:29083409) and the 10 lines included in Bertomeu et al. (PMID:29038160). The custom negative set included genes essential in zero cell lines from one of the two datasets and in <=10% of the other dataset.

Cells: NCI-H1299 (Non-Small Cell Lung Cancer Cell Line)
Setup: Timecourse, 21 Days
Phenotype: cell proliferation
Library: Avana (CRISPRn, knockout, Cas9)
Format: Pool, negative selection
Genes scored: 17670
Analysis: CERES
Hit criterion: Score.2 (FDR) < 0.05
Study: Meyers RM (2017), PMID 29083409

Hits (1853):
PSMB3, RAN, UTP4, SARS1, UTP15, EIF2S1, PSMB5, KPNB1, POLR2L, SNRNP200, CCT3, MAK16, SMU1, DBR1, PSMA6, PSMA3, FARSB, SNRPD1, CDC123, ANKLE2, SF3A1, RPL37, PHF5A, POLR3A, AIRIM,
GINS2, EEF2, PSMA1, CDC16, RPS11, BUB3, ATP6V0C, PCNA, RPL23, WDR82, NEDD1, RPS9, YARS1, POLR3H, RRM2, PAFAH1B1, RPS13, ATP6V1B2, PSMD14, CDC45, CDK7, RPL12, PSMD7, SBDS, KIF11,
POLR1C, SNRPB, RPL18, TRMT112, PRPF38A, ETF1, PRPF8, WEE1, CCT4, RPL11, LRR1, WDR43, TXNL4A, DTYMK, SNRPF, PRPF19, PPWD1, UBTF, DDX56, PSMB4, PSMA2, RPL4, CHEK1, PRELID1, ESPL1,
RPL27, RUVBL1, CDC23, POLR2B, YRDC, FAU, COPA, VCP, MYC, LTO1, RPS29, COPB1, SUPT6H, CHAF1B, SF3A2, PSMA7, LSM2, PDRG1, PLK1, SRSF2, AARS1, RUVBL2, SF1, GINS1, CDK1,
SDE2, DYNLRB1, NARS1, TIMELESS, ATP6V1F, SNU13, DDX49, GUK1, DUT, TUBB, LONP1, DDX55, DDB1, NUDT21, PSMA5, PRPF31, RRM1, TBC1D3C, RPL19, VPS25, ALDOA, DTL, PFDN2, POLR2J, DHX37,
RCC1, NOP58, RPL14, RFC3, KARS1, DPAGT1, TOP2A, PELP1, SPC24, THAP1, CDCA8, HSPA9, TRNT1, POLE2, SEC13, PSMB6, SF3B3, PWP2, BIRC5, NEDD8, TIMM10, RPL24, RNPC3, SF3B4, SNRPE,
CIAO3, POLD3, POLR1A, IARS2, POLR2E, HNRNPK, SCAP, CDC5L, DONSON, RPLP2, MED11, BRF2, LUC7L3, EIF3A, MIS18A, RFC2, SRSF3, MTBP, RPL8, RPAIN, RSL24D1, RPA1, DNAJC17, RPL10A, SRBD1,
SREBF1, POLR2A, BUD31, TARS1, RNGTT, NUP93, RABGGTA, AURKB, CPSF4, CDC27, UBL5, XRCC6, NELFB, SFPQ, SLC39A7, UBE2M, RPL18A, WDR18, LYRM4, NIP7, PSMD6, COPB2, ATP6V1A, RBM22, XAB2,
INTS9, ANAPC11, PUF60, EIF4A1, ALG11, ORC6, RPS17, EIF4A3, PRMT1, TOMM22, SNRPA1, RPS15A, ATP2A2, PMPCA, SOD1, SYS1, POLR3K, XPO1, MTREX, RRP12, GGPS1, CKAP5, TSR1, PSMD3, SAE1,
WDR12, LSM8, HEATR1, MED8, RPS16, BRIX1, POLR2I, MCM5, BUB1B, ATP6V1G1, RAE1, MED30, U2AF2, CDC20, RABGGTB, U2AF1, POLR3B, METTL16, ARL2, RPL9, RPS6, INTS11, SRP14, DHDDS, SNRPD2,
DNAJC9, HNRNPH1, SF3B2, RBM14, RPL3, ISCU, RPS24, CHMP6, PSMD13, CWC22, RPS28, POLE, OSGEP, ECD, RPS20, GPN2, TBC1D3H, DDX54, WDR74, TRAPPC3, SNRNP25, IMP4, PAK1IP1, DHX33, PSMC3,
NUP85, TUBG1, ANAPC2, SPOUT1, SNAPC1, EIF3CL, RPS3, RACK1, INTS3, RPL32, TUT1, PSMD4, TRIAP1, ILF3, POP5, ECT2, EIF3I, SMC2, RPL27A, CIAO1, NCBP2, ZPR1, RPL31, DYNC1I2, MCM7,
NUP133, CLTC, ATP6V0B, SF3B1, NCAPG, RPL23A, NOL10, RPL5, SRP54, PRPF6, CENPN, TXN, CENPW, PSMD11, RPS8, SNRNP35, SS18L2, PCBP1, GPN1, ELP5, NUF2, FBL, COPS6, CCT2, PSMA4,
RSL1D1, BMS1, CRCP, RACGAP1, DHX8, SAP18, ACTL6A, GSPT1, SSRP1, TBCB, TAF1C, TCP1, PPP2R1A, RPS18, PRELID3B, WDR55, SRSF7, HAUS5, ARMC7, CDC42, PRC1, CLP1, ELL, GTPBP4, RPLP0,
NOL6, DAD1, LSM7, NFS1, RPL17, EIF3B, IARS1, PDCD11, CSE1L, PCBP2, CARS1, CRNKL1, PKMYT1, RPL37A, TRAPPC1, PRMT5, SMG1, CDH2, ZMAT2, EIF1AD, ABCE1, NUP205, RBM8A, IMP3, TANGO6,
NOP16, RBM25, BUD23, MMS22L, TUBGCP2, RTCB, TPX2, EXOSC8, POLR2C, CDIPT, WDR75, CDC7, QARS1, MVK, USP36, PRPF38B, TMA16, EFTUD2, DYNC1H1, NOP56, USP5, SF3B5, DDX41, YJU2, HAUS1,
CENPK, ROMO1, EIF3E, RPP21, KIF18A, ANAPC4, CTCF, NIFK, RPS19, PPP1R8, POLR3F, NVL, NOC3L, NUTF2, HNRNPC, YKT6, RBBP6, ZNHIT2, WDHD1, SYMPK, AURKA, METTL14, WDR77, NAPA, GTF3A,
DNM2, HSPE1, SSU72, TONSL, GTF2B, UTP20, PHB2, ARIH1, SNAPC5, PSMD1, SLU7, EIF3D, CHMP4B, GPN3, ILF2, WBP11, XRN2, PAM16, RPL7A, SCD, NAE1, WDR5, NOP2, DDX10, NSF,
FCF1, RFC5, RPAP1, PMPCB, GRWD1, SUPV3L1, DCTN5, SNAPC2, EIF3G, DHPS, WDR3, NHLRC2, THOC7, HINFP, MYBBP1A, NAA50, POLR1B, EMC3, AFG3L2, ACTR1A, H3C15, FOXD4, CNIH4, GARS1, PPP4C,
NCBP1, CHMP2A, NMD3, SNAPC3, EXOSC4, PSMG4, BANF1, COPS3, TIMM13, NRF1, GINS4, MTOR, PYROXD1, PSMC5, HAUS4, CNOT3, DCTN6, PRPF40A, HARS1, SEC61A1, PPA1, TAMM41, NAA15, MFAP1, YARS2,
SNRNP70, POLR2D, ZNF830, SMC3, TNPO3, ZMAT5, CSTF1, EFL1, CFAP298, ITGAV, SACM1L, BYSL, MMS19, CTNNBL1, CHMP3, TAF6, CDK9, TRAPPC11, AFG2B, POLD1, ERH, PPAN, RPS14, PSMB2, CCT5,
PMF1, NLE1, RPS27A, PHB1, NUS1, EIF2B3, RPA3, NACA, ELP3, EXOSC2, BRD4, RAD21, VARS1, GEMIN5, PES1, TTC27, COPS5, SASS6, RRN3, SON, FIP1L1, KRR1, PMVK, SNRPG, CSNK2B,
DIS3, HMGCS1, HSPD1, FEN1, TOP1, SMN2, GINS3, VMA22, PDCD2, NDUFAB1, CHAF1A, POLR1F, OIP5, RPS5, EPRS1, CAPZB, TOP3A, PRIM1, POLR3E, SUPT5H, NAT10, AQR, WDR7, DDX18, KIF23,
RPL13, MCM2, TBL3, ATP1A1, PGS1, RBBP5, HYOU1, PLK4, MARS1, SRSF1, PLRG1, SMG6, GTF2A2, PRPF3, CTR9, RPL26, LSM6, NOL9, DHX15, EIF6, ELP6, MARS2, SBNO1, GAPDH, DSN1,
MIS12, NUP43, SHQ1, CPSF1, ISY1, CCNA2, CDC73, RPL7, UPF2, INCENP, POLR2K, SGO1, IPO7, PSMC6, CUL1, RPL36, SUPT16H, MTPAP, MRPL57, SOD2, PFDN6, UBE2I, POLR1H, MED9, NUP160,
BORA, SNRNP27, MCM6, PCF11, SNRPC, EMC7, CCT8, NOP10, SPC25, RIOK2, PSMC2, NPLOC4, NOB1, SF3A3, DNAJC11, CCT6A, MASTL, CDC6, GMPPB, CHCHD4, PGD, CLNS1A, CHERP, CPSF3, SNW1,
CYP2A13, AP2S1, MED26, SAP30BP, COPE, ACTR2, SRP72, WDR48, DARS1, TTC4, ALG1, SEC61G, RBBP4, EXOSC6, EIF3F, PABPN1, INTS7, CDT1, MSTO1, TAF5, IK, MIS18BP1, PPP1R12A, CIAO2B, TFRC,
MCM3, RPP30, PAXBP1, ARCN1, DPH3, TBCA, AFG2A, URI1, PREB, MDN1, TRRAP, KIN, HDAC3, ZNF207, TSPYL5, INTS4, DDX20, POLR2H, AHCTF1, EXOSC5, MAD2L1, RRS1, COPS4, RPP14, EIF2B1,
WARS1, PLA2G10, LETM1, KTI12, EIF2B2, SNRPD3, SLC7A6OS, POLR2G, ZBTB11, GTF2E1, SEH1L, CCNH, MNAT1, NDOR1, MPHOSPH10, COPZ1, ERCC2, TBCD, TRAPPC4, RPS3A, EIF3M, POTEG, NUP98, TARS2, MVD,
POLA2, RNPS1, RBM39, UBA3, HNRNPM, MIPEP, TERF2, RPL35, MRPL21, CIAPIN1, RPS25, RRP7A, TUBGCP3, RPL38, INTS5, PTPMT1, EIF5A, SCFD1, ALG14, PPP6C, GPS1, PFN1, METTL3, LSM3, CTDP1,
STX5, NDC80, AHCY, THOC5, RPAP2, TTI1, AK6, RBM19, NUBP2, ST20-MTHFS, MCM4, MED22, TPT1, RPL15, RMP64, RPL34, RBM17, CDCA5, VRK1, MRPL10, TTI2, POLR1E, TOMM40, AP2M1, HSPA5,
FNTB, DDOST, NOC4L, ALG2, GRPEL1, INTS1, EEF1A1, TIMM44, RPA2, POLR3C, ADSL, MED17, TICRR, VPS28, TOMM20, CPSF2, TTF2, EMC1, EXOSC10, RPLP1, TRAPPC8, WDR70, HSPE1-MOB4, MRPL33, RBBP8,
POLR2F, RPS15, GMPS, THG1L, IPO11, KRABD5, SART3, SMC4, MED4, RPS23, PSMD2, COPG1, UTP3, ZNF284, PKM, TBCC, DNAJA3, UBA2, NSA2, GFER, MAT2A, INTS6, ELOB, CTPS1, NOP9,
RRP1, RANGAP1, TPR, VMA12, CEBPZ, CCAR1, RBM28, CACTIN, CENATAC, EIF4E, ORC1, RTRAF, HARS2, SRP9, PSMB7, ELP1, DMAP1, UBE2D3, HJURP, NFYC, HNRNPU, TIMM9, MBTPS1, ELAC2, VPS51,
UFD1, URB2, FAM25G, NOL12, GEMIN6, ANAPC1, LARS1, EXOSC7, ZNF559, SKIC8, WDR1, TELO2, CCND1, TUBGCP4, CENPC, EIF5, KAT8, TSEN54, MRPL43, PRPF4, TMED2, SNIP1, TSG101, IPO9, RBM48,
ESF1, VIRMA, TAF7, LSG1, BCAS2, CHCHD1, SNF8, RPL6, GNB1L, RPN1, DHFR, NPHS1, EBNA1BP2, SNAPC4, EEF1G, COG3, NHP2, CDC37, NRBP1, RPTOR, CCNK, FARSA, RPS12, BOP1, IDH3A,
PSMD8, CFL1, UBE2L3, FBXO5, LENG8, ARGLU1, DOHH, KRI1, TMEM258, SRRM1, UTP25, NCAPG2, RTF2, DDX47, SMG5, MOCS3, NOP53, RPS2, PTPA, CYCS, USPL1, URB1, DDX24, PI4KA, PCID2,
TINF2, DR1, POLR3D, BDP1, RRP15, EXOC4, PSMD12, RAC1, RBMXL1, EIF2B5, CRLS1, SRRM2, ACTR8, GGTLC2, MRPS21, ZNHIT3, PGAM1, E4F1, NUP88, RNMT, PELO, PIK3C3, GTF2F2, CMPK1, LSM5,
RPE, RFT1, RAD9A, FLII, SYF2, GNL2, TIMM23, NMT1, THOC3, NXF1, PPARGC1B, SPCS3, H2BC11, TFIP11, TPI1, CENPT, COPS8, MRPS23, DNM1L, NRAS, CMTR1, GET3, RPF1, CCNB1, COX7C,
GTF2H1, RPN2, DDX59, DCTN2, DDX21, PTK2, NAPG, ZSCAN20, ATP5F1E, GBF1, GTF2E2, LSM4, CLSPN, BARD1, EP400, ZNF574, RPS27, UPF1, CADM4, CRKL, MRPL12, RPL28, RGPD6, NUP62, SDAD1,
UBR4, CCDC174, ELP2, DDX19A, ZC3H8, PDE4DIP, KAT5, SENP6, MED18, PPP1R11, MED7, TMED7, MRTO4, EEF2KMT, BANP, SRP68, SNRNP40, PPP1R10, UROD, RPP40, IFITM3, U2SURP, FDXR, NCAPH2, SART1,
PPP2CA, NSL1, RPF2, CHORDC1, GTF2H4, TOPBP1, UBA52, TAF8, GPHRA, ANKRD20A2P, DDX42, PWP1, TUBGCP5, VMP1, CDK11A, GTF2H2C, NUDC, EARS2, CTU2, ACO2, MRPL4, ARFRP1, VPS13D, TLN1, SRSF11,
NCAPH, HAUS6, JAZF1, PNN, CCDC86, CSTF3, GTF3C2, PSMC1, TTK, HMGCR, NRDE2, USP37, UTP23, TRAPPC5, SRFBP1, SKA3, EIF4G1, RAD51, GOSR2, XRN1, RUMY2, DNAAF10, RARS1, NAA35, IMPDH2,
WDR24, PSMG3, MAD2L2, PRORP, ZNG1B, EXOC3, MRPS14, ACTR10, ACLY, RPS7, SETD1A, CHMP7, MRM2, EXOSC9, ORC5, TUBB8, UNC50, NUP155, ATP6V1E1, UQCRC2, HNRNPL, TXNL4B, ATP5F1C, BUB1, NDUFS5,
ALYREF, TWNK, TRPM7, NUBP1, FMC1-LUC7L2, KDM8, TAF1B, BRF1, INTS8, DHX9, NCAPD3, DDX27, NELFA, INTS2, INTS14, ABCF1, NPIPA1, PTPN23, OSTC, METAP2, TIPIN, PAF1, ZNF492, VPS41, CDAN1,
EXOC8, GTF3C6, MRPL53, CINP, PCYT1A, PPP1R7, AGAP6, GEMIN4, MRPL15, SKP2, URM1, POLD2, BAP1, TAF10, CHD4, TSEN2, SMNDC1, NOL11, EIF5B, ZBTB35, ATP6V1C1, SF3B6, BCLAF1, ANAPC15, PPIE,
EWSR1, PNPT1, RFC4, EPN3, KANSL3, UBE2N, COPS2, PPIL4, MRPL17, HYPK, PPIL2, NFYB, RPL17-C18orf32, GLMN, GNL3, SLC25A3, MED6, NOP14, FCGR1BP, C9orf78, MRPL49, NOC2L, ARPC4, GFM1, ATP5F1B,
UTP6, ITGB5, DDX51, LARS2, SLC35B1, ANAPC10, ZCCHC9, THOC1, SMARCB1, H3-3A, LRPPRC, YAE1, RAD51D, DDX5, UFM1, EMC4, DDX23, CENPA, LCE1C, SPDL1, HSD17B12, CHMP5, FARS2, MRPS6, AGAP5,
ATR, NPIPB6, SEM1, NOTCH2NLA, CUL2, NUP35, INTS15, TMED8, SUGP1, TAF2, PPA2, ICE1, ZNF382, ATF4, KCTD10, TXNRD1, PSMC4, ATP5ME, EIF2B4, MRPS12, PNKP, TPRKB, MLST8, PTCD3, GTF3C1,
HSCB, SARS2, WDR62, STRN, NBEAL1, RBX1, POP1, TSEN34, SGF29, CEACAM6, SPRTN, LSM11, SSB, MRPL38, ATP5F1D, TFB2M, FAM86B1, PABPC1, VPS18, MRPS16, SLC7A8, CEP131, SDHC, USF2, TRMT5,
NPAT, MRPL45, YTHDC1, CRIPTO, MEPCE, PHAX, GOLGA6A, MED1, MRPL16, MRPS24, TIMM29, XRCC5, LINC03124, STIL, LRRC37A3, STRAP, ATIC, BTAF1, MRPL27, PTBP1, ESS2, PSG8, EGLN2, ETFB, RCL1,
AATF, MRPL20, LAMTOR3, MRPL14, ZFP90, ZNF155, SNUPN, ISG20L2, PDCD5, SPATA31A6, TRIP13, USP1, NUCLEOLIN, SEC16A, EPC2, OR1J1, RCOR1, FNTA, ZNF236, MRPS5, NDC1, CDC40, PPP1R2, HAUS8, KIF14,
MRPL41, MRPL28, MRPL39, IPO13, SDHAF1, COA7, GET1, CENPH, RPP38, NOM1, BRCA1, CNOT1, CENPE, RTTN, WAC, RAD51C, ZNF407, LAMTOR2, ZNF383, TTC1, MTG2, RTEL1, TPP2, KIF18B, AARS2,
MRPL18, CFAP20, RABIF, NPIPA5, COASY, ZNF254, FNBP4, PPRC1, TBCE, H2BC4, TOE1, MRPS9, ANAPC5, FXN, DNLZ, LSM14A, CYB5B, SFSWAP, DDX11, TARDBP, PRKRA, PDPK1, THAP11, ZC3H18, YPEL5,
TUBGCP6, CHST8, H3C13, RCC1L, EXOC5, PSD4, POLRMT, INTS12, UBR5, ZFP69B, ARRB1, GTF2H3, GPI, VARS2, HEMK2, CCDC144NL, EIF3H, MRPS11, PAICS, TACC3, CUL3, TP53RK, UBIAD1, TIMM22, EIF4G2,
PFDN1, LTV1, CWC27, RNF40, KIF20A, SRSF10, NUP107, PRPF18, DCTN3, SRCAP, UTP11, UTP18, RANBP2, NELFCD, DRAP1, RIOK1, TRAIP, SURF6, H2AC20, EEF1B2, IFT70A, SNRPA, RPL7L1, DCTN4, GJA3,
RPAP3, ZNHIT6, COG2, SCNM1, UQCRH, NUP214, MCMBP, DAP3, TAF1A, LCMT1, GTF3C4, SRF, RPS21, SKP1, OTOP1, GTF2H2, COX5B, FDPS, ZBTB17, YEATS2, TEX10, GOLGA8K, HMGN2, HAMP, 729574,
MKNK1, RPL13A, NCKAP1, CFD, ZNF14, MRPS25, YEATS4, ZNF217, UBC, PSME1, CPNE7, MRPL55, DHX16, EID2, ATL2, FERMT2, QRSL1, ZNF335, TEX101, HAUS3, GEMIN7, MRPL35, TGFB1I1, KCNC3, FBXO42,
AQP7, ENO1, CEP43, ARPC3, BNIP1, ATP5F1A, HIRA, OR5K2, MRPL9, KLC2, OR7D4, THOC6, ZCRB1, WWTR1, ACTR1B, ZNF793, DPH6, NUP58, ANKRD49, RBAK-RBAKDN, TSLIG3B, NAA20, ATP5MF, NDE1, MZT1,
CCT7, NCAPD2, DMKN, RTN2, MRPL54, CDK6, H2BC6, PPM1E, ZNF622, HSP90B1, C19orf53, PARS2, YJU2B, RPSA, DDX19B, EXOSC1, GSTT2B, NSMCE1, COX17, PRKRIP1, TCOF1, DDX1, ATP6V1D, NR2C2AP, ELP4,
EML2-AS1, EIF4B, KCMF1, POTEI, USP8, YPEL1, XPO5, EID2B, UBXN4, NBPF11, FGF10, RAD17, ACTR6, PPP2R3C, PPAN-P2RY11, ANKRD36, TUBA1C, WDR33, TSLIG3C, KRTAP5-7, MRPS34, UQCRFS1, MRPS31, ADAR, EXOC7,
GTF3C5, OR1E2, STX18, NUMA1, SRP19, BRCA2, SPDYE1, MIOS, STRIP1, CEACAM16, TYMS, C19orf47, SLC3A2, MAD2L1BP, TRMT10C, CEACAM5, BCAR1, PDAP1, DLG1, LIN37, GALP, LSM10, SNAP23, ERAL1, SIN3A,
TICAM2, FTSJ3, SAMM50, GCN1, NAF1, LURAP1L, SDHD, POGZ, VHL, ORC4, NAA25, TFAM, DIMT1, SPCS2, MRPL32, SLC25A26, SDC1, MTX2, PCDH1, OR2T3, MRPL22, DNAJC8, LGALS7B, TUBA3D, USP7,
CHMP1A, NUDT4, ZNF226, GMNN, SLC7A5, PITRM1, MYO1H, ZNF317, NUCB1, ARPC2, CYC1, MRPS10, MCM3AP, LRFN3, GTF3C3, MRGBP, UPK1A, DNTTIP2, INS, CERS2, BLOC1S3, PPP1CA, GYS1, OR11H1, TMEM184A,
RRP9, EXOSC3, MRPL34, ATP1A3, PRDM10, OR1J4, C1D, LENG1, CYFIP1, CBX1, MSRB1, NDUFB10, SLC39A5, SMARCA2, VEZT, CPSF6, METAP1, ZNF763, OR4F4, YY1, GRAMD1A, CEBPA, CORO7-PAM16, XRCC1, AAMP,
KDSR, MRPL47, ATP5PO, COQ4, ADAT3, PTDSS1, TUBA1A, COX15, FSAF1, MED29, TSFM, NBPF3, TUBA1B, GPR17, RARS2, ZNF442, ADAT2, YPEL3, RAB10, TWF1, PPIH, PPIA, DPH5, TEDC1, BOLA2,
TGS1, RNF8, DPH1, VPS45, NBAS, PRX, THAP12, DYNLL1, CHTOP, REV1, RPL36AL, SYT1, TMEM127, ATP5PB, RYR1, BUD13, OR7A10, TRA2B, DIDO1, APOC1, RBM42, ATRIP, FAAP24, SSBP3, MRPS22,
CWC25, ARMC5, ISCA2, OR6F1, DDX46, RPS19BP1, CDRT15P3, VPS33A, EDAR, CHTF8, WSCD2, TFDP1, PC, NDUFS2, NSMCE3, MRPL46, TKT, TCERG1, FPGS, AKIRIN2, USP39, MRPL19, PPIL1, SERBP1, ERCC3,
FIMP1, UBAP1, CCP110, EMC6, NOL8, NUP54, PTCD1, ZNF468, INO80, MINDY1, CBLC, TMEM82, XRCC3, DPH2, WDR83, PLAGL2, PPP6R3, HGS, NPB, LSP1, UQCR10, NUMBL, RHOA, COX5A, TADA2A,
EXOC1, FAM32A, MED19, TNNT1, MED20, RASGRP4, NOLC1, ZNF511, PPAT, ZFC3H1, RTF1, NDUFB7, MRPS27, NUDCD3, MRPS30, RABAC1, MRPL1, DDX52, IGSF5, KRTAP4-2, ANLN, H2BC13, RMI1, NFATC2IP, ZNF687,
AFDN, METTL17, COQ2, AASDHPPT, ST20, POLG2, MRPL13, GABPB1, RPL41, POLR1G, MRPS26, ZNG1C, STARD7, MRPL23, SEPHS2, CLK2, PDCD6IP, PABPN1L, SSBP1, PYM1, HGF, CNN2, OR1D2, ZFP1, RAD52,
SIRT2, SLC7A6, RPIA, WNK1, SLC9B1, MAG, MRPL3, NUP153, MYADM, TBC1D3B, KRTDAP, NPIPB5, C1QTNF4, GABPA, POLG, PLEKHG3, RPL30, PPP1CB, ABHD11, CAMLG, KIFC2, MRPL36, TOR2A, MED10, PRODH2,
DEK, MRPS2, KRAS, NDUFS1, METTL1, GTF2A1, DENR, EMC2, MRPL30, NDUFA8, LIN54, WDR88, DDX6, UBA5, OR10Z1, IDI2, CXCL17, XRCC2, HSPA14, BCS1L, PRUNE1, SRRT, KCNN4, CDK12, POP7,
LIN9, EIF5AL1, CCDC59, GSK3A, KMT2B, INTS13, SMG9, ERCC1, IL17D, MTRNR2L1, TUSC3, U2AF1L4, MRPL37, SCTR, JMJD6, PPIAL4D, ZNF253, SAMD4B, OR8D1, MRPS35, NSUN4, TSLIG1, RHOQ, SDHB, LRRC37B,
MTERF4, ZNF285, RAC3
